Set: 6hr azathioprine
Species: Rattus norvegicus
Database: Enrichr library TG GATES 2020
Set type: genes differentially expressed in rat or human cells and tissues after a compound
Resource: https://toxico.nibiohn.go.jp/english/

Genes (636):
Cherp, Jun, Hnf4a, Phldb2, Wfdc3, Chordc1, Mybl1, Srsf6, GM20498, Uspl1, Cyp2u1, Adpgk, Pigp, Cebpz, F8, Xrn2, Wwc3, Leo1, Plekha1, Heatr1, Coq10b, Pop7, Trim28, Pkdcc, Arf6,
Cyb561a3, Taf4, Otub2, Nkiras1, C1h11orf24, Sars1, Gnpnat1, Otud4, Abcb1a, Tgif1, Fcmr, Csgalnact2, Fabp12, Gadd45a, Tuba4a, Sfr1, Metrnl, Zfp467, Slain2, Foxa1, Bst2, Cdk17, Ltv1, Nmi, Utp15,
Rab3gap2, Pafah1b2, Dio1, Chpt1, Pus3, Dnm1l, Parp4, Kdm8, Csnk1a1, Ccdc107, Wdr75, Ankrd46, Tdg, Gadd45g, Sgf29, C8h11orf71, Sirt3, Gpatch4, Klhl23, Fgf21, Nop56, Ubtd2, Abcc9, Tle5, Sds,
Svip, Tjp1, Lin37, Gclc, Slc2a5, Lrrc42, Rbm27, Eif4ebp3, Anxa4, Mylk, Ddx52, Mier1, Spast, Irgq, Jmjd6, Slc7a1, Dkc1, Ccp110, Mtmr7, Map2k6, Akr1c3, Heatr3, Ccl21, Mphosph6, Ppara,
Prodh2, Tbc1d15, Zcchc10, Afg2b, Cdkn1c, Pcsk9, Gtf3c3, Tmem98, Col4a5, Mdn1, Siah2, Rexo4, Alg2, N4bp1, Mtss1, Cdkn1a, Ythdf2, Bcor, Ddx20, Nup54, Dut, Rbm17, Traf3ip2, Gnl2, Rhbdd1,
Top1, Clpx, LOC102550246, Swt1, Meox2, Gfra3, Tsc22d2, Cdk8, Zfp622, Ifit2, Pde12, Cbfb, Mat2a, Arl8b, Srsf4, Ca3, Snapc3, Lmo4, Klhl21, Esf1, Ubr7, Dnajb9, Ablim3, Tut1, Ocln,
Slco2a1, Mak16, Ednra, Pno1, Prpf38b, Mideas, Mapre1, Isoc2b, Rif1, Aatf, Ncdn, Smim24, Sec24b, Magi3, Rcc2, Naa15, Atraid, Cwc22, Sfmbt1, Txlna, Igll2, Atxn7l1, Reep6, Nol8, Ppid,
Hmgn3, Casp8ap2, Ubiad1, Trmt6, Oaf, Isg20, Dedd, Id2, Cyp8b1, Mthfr, Foxh1, Nars1, Tnfrsf12a, Pnkd, Bbs2, Dph5, Aimp2, Jund, Acbd3, Ahctf1, Clec4a2, Spdef, Esm1, Psph, Spata24,
Xpot, Iws1, Fkbp5, Dusp6, Zfp61, Naa16, Tmem39a, Ufl1, Prkaa1, Nmd3, Zfp568, Brd10, Nbl1, Apex1, Got1, Lman2l, LOC100910558, Kti12, Gadl1, Tcerg1, Slco1a4, Dnajc2, Brix1, Rb1cc1, Txnl1,
Nanp, Lyst, Klf13, Afg2a, R3hdm2, RT1-CE5, Epb41, Foxn3, Tbccd1, Utp25, Plbd2, Tbcel, Pik3c2g, Herpud1, Wasl, Gzma, Lgals1, Kmt2e, Mars1, Vps37a, Riox2, Rpf2, Ube2f, Taf1d, Edem1,
Pelo, Trmt61a, Ddx21, Srfbp1, Eef1e1, Tmem86a, Mapkapk3, Hykk, Mtch2, Csnk1e, Gin1, Gck, Fbxo30, Sin3a, Rrp7a, Ddx31, Trmt10b, Hsph1, Pradc1, Zfr, Appbp2, Zfp503, Noc4l, Nt5dc2, Nol9,
Mdm2, Klf6, Ankib1, Rtp3, Ccdc86, Cd99l2, Tslig2, Wdr74, Noc2l, Pdzrn3, Arih2, Mitd1, Fnip2, Zfp639, Nifk, Eif2s1, Acbd4, Lyrm9, Nrg1, Pacsin2, Slc47a1, Aldoa, Riox1, Lactb2, Slc1a2,
Ipo7, Sfpq, Baiap2l1, Nnmt, Mios, Nip7, Mgat2, Rgs4, Ptgr1, Tmem218, Egr1, Pnn, Grem2, Akap7, Mdm4, Zc3h15, CGCT, LOC102554026, Fem1c, Ddx5, Cyp2j3, Ttpal, Cant1, ZNF436, Slc1a4,
Tgs1, Ciapin1, Cdca7, Ube2g2, Fbxo33, Gsk3b, Rrp8, Plaa, Tfe3, Nedd9, Tbpl1, Ndc1, Hddc3, Cep15, Myc, Bag5, Isy1, Sdad1, Plekhh1, Tspan33, Syngr1, Tmem179b, Nvl, Lysmd2, 2610008E11Rikl,
Dnajb1, Pdp1, Trim65, Cstf3, Armcx3, Rsrp1, Dixdc1, Sec23b, Thg1l, Stk17b, Aen, Paxbp1, Ticam1, Epb41l1, Rnf20, Kdm2a, Tsku, Rhob, Syf2, Eif2s2, Enc1, Ldlrad4, Mrpl47, Wrnip1, Ddx10,
Mrps2, TRIM34B, Fam98a, Trmt10c, Polr1e, Plaat1, Ppan, Slc26a8, Nupr2, Asxl2, Tspan8, Stk40, Cdk7, Raph1, Mfsd11, Syncrip, Lemd3, Marveld1, Tnfaip8l1, Tbcc, Hgs, Lurap1l, Lpp, Gas5, Bag3,
Fastkd5, Cpsf6, Crnkl1, Cars1, Il1r1, Hspb8, Yars1, Tnrc6c, Rars1, Rpia, Cdc27, Pkp2, Amigo3, Ccnyl1, Prcp, Gstm3, Thoc5, Tnfaip3, Zfp654, Tbc1d2, Adamts7, Ppat, Dusp5, Epha2, Sbspon,
Uri1, Eif1a, Akap1, Cish, Ddx18, TCPM1, Reck, Exoc5, Larp4b, Fam117b, Pvr, Cinp, Nmrk1, Urb1, Rad17, Rnmt, Simc1, Nup43, Wdr3, Eif2b3, Aftph, Slc34a2, Ndufaf4, Lrrc41, Tead1,
Ak4, Eef1akmt2, Asns, Dcaf13, Tefm, Prpf4b, E2f5, Exosc1, Clock, Rell1, Hhex, LOC102553109, Shq1, Tmem11, C2cd2l, Tfg, Scaf11, Wsb1, Harbi1, Slc3a2, Tars1, Psat1, Rangap1, Ctr9, Mex3c,
Rab6a, Ddx28, Rrp12, Slc20a1, Slc25a23, Cdk12, Klf2, Eif2ak3, Gna14, Tfrc, Rps24, Gstm7, LOC102546432, Srxn1, Hace1, Impact, Gdap2, Ftsj3, Maff, Ripk2, Hmgcr, Sec24d, Nek6, Nop2, Txnrd1,
LOC102553917, Gstcd, Utp14a, Chd7, Aplp1, Apbb2, Angptl4, Spink1, Uba2, Trib3, Pak1ip1, Fgfr2, Mettl16, Zmpste24, Spag11b, Eif2b1, Bcl6, Trak2, Rffl, Ddhd1, Wdr12, Cstf2t, Polr1f, LOC100361067, Cldn14,
Rbm34, Dpy19l3, Cog3, Ell2, Rbm14, LOC102546572, Cpsf2, Arhgap1, Plk2, Epb41l5, S100a6, Trim27, Pprc1, Tmcc1, Wdr43, Tmem256, Lrrc28, Tsr1, Rt1-ec2, Tom1l2, Gnai3, Gnl3, Lrpap1, Klhl25, Vcpip1,
Zfand2a, Nufip1, Cep76, Gemin4, Gar1, Armc1, LOC501038, Nceh1, Htatip2, Med7, Ttc7b, Cyfip2, Chd1, Polr3d, Tti2, Gtpbp4, Lrrc47, Msra, Hgh1, Fastkd3, Usp10, Sorl1, Btg2, Pafah1b1, Rbm6,
Rhobtb1, Thoc1, LOC102548592, Fndc3b, ZFP750, Gchfr, Stx5, Rragd, Ss18, Ap3m2, Srsf10, Nup58, Nasp, Nop58, Katna1, Zfp451, Kdm1a, Ptbp3, Riok2, Iars1, Edrf1, Pgam5, Dhx36, Ogfod2, Usp1,
Ddx27, Slc16a13, Nup153, Myo5b, Vxn, Nup35, Tpr, Sulf2, Polr1b, Popdc2, Adss1, Ralgapa1, Krr1, Ppme1, B3galt6, Arfgap3, Gtf2h1, Mphosph10, Rrs1, Aars1, Eri2, Cbll1, Eps8l2, Macir, Ccdc127,
Timcc, Ankrd17, Tfb1m, Tma16, Mdh1, Nfe2l2, Nolc1, Brcc3-ps7, Creld2, Polr3g, Utp3
